metformin-3
Homo sapiens, Enrichr library Old CMAP

Set type: genes differentially expressed after treatment with a drug or compound
Resource: http://www.broadinstitute.org/cmap/

Up-regulated or higher (100):
- ATF6B (activating transcription factor 6 beta)
- TAP1 (transporter 1, ATP binding cassette subfamily B member)
- SLC7A7 (solute carrier family 7 member 7)
- PPP1R37 (protein phosphatase 1 regulatory subunit 37)
- THBS2 (thrombospondin 2)
- CCZ1 (CCZ1 vacuolar protein trafficking and biogenesis associated)
- IL1B (interleukin 1 beta)
- C2CD2L (C2CD2 like)
- STAB1 (stabilin 1)
- LOC100287076
- PCBP2 (poly(rC) binding protein 2)
- LOC100287552
- RANBP1 (RAN binding protein 1)
- THNSL2 (threonine synthase like 2)
- CRYAB (crystallin alpha B)
- RAB3B (RAB3B, member RAS oncogene family)
- WDTC1 (WD and tetratricopeptide repeats 1)
- CD79A (CD79a molecule)
- CIB2 (calcium and integrin binding family member 2)
- TFAP4 (transcription factor AP-4)
- SUN2 (Sad1 and UNC84 domain containing 2)
- SLC9A8 (solute carrier family 9 member A8)
- BRINP1 (BMP/retinoic acid inducible neural specific 1)
- RGS3 (regulator of G protein signaling 3)
- CYP2C9 (cytochrome P450 family 2 subfamily C member 9)
- PPCDC (phosphopantothenoylcysteine decarboxylase)
- NTRK3 (neurotrophic receptor tyrosine kinase 3)
- HCG2P7
- CLDN14 (claudin 14)
- FGA (fibrinogen alpha chain)
- WIZ (WIZ zinc finger)
- RNF41 (ring finger protein 41)
- CHRM4 (cholinergic receptor muscarinic 4)
- LOC728498
- CLUHP3 (CLUH pseudogene 3)
- ALDH2 (aldehyde dehydrogenase 2 family member)
- KLHL3 (kelch like family member 3)
- HTR4 (5-hydroxytryptamine receptor 4)
- GYPB (glycophorin B (MNS blood group))
- SLC29A3 (solute carrier family 29 member 3)
- CD300C (CD300c molecule)
- PTPRN (protein tyrosine phosphatase receptor type N)
- LUZP4 (leucine zipper protein 4)
- LMO3 (LIM domain only 3)
- CA6 (carbonic anhydrase 6)
- AGTR2 (angiotensin II receptor type 2)
- RUNX2 (RUNX family transcription factor 2)
- TINF2 (TERF1 interacting nuclear factor 2)
- SEMA3F (semaphorin 3F)
- SNX11 (sorting nexin 11)
- NFAT5 (nuclear factor of activated T cells 5)
- CD4 (CD4 molecule)
- B4GALT1 (beta-1,4-galactosyltransferase 1)
- OPRM1 (opioid receptor mu 1)
- RLBP1 (retinaldehyde binding protein 1)
- SIRT5 (sirtuin 5)
- PPP2R2B (protein phosphatase 2 regulatory subunit Bbeta)
- LARP6 (La ribonucleoprotein 6, translational regulator)
- CA1 (carbonic anhydrase 1)
- DHX34 (DExH-box helicase 34)
- EFR3B (EFR3 homolog B)
- CLXN (calaxin)
- LGALS8 (galectin 8)
- SRCAP (Snf2 related CREBBP activator protein)
- LOC100129503
- SUSD4 (sushi domain containing 4)
- PCYT1B (phosphate cytidylyltransferase 1B, choline)
- NOC4L (nucleolar complex associated 4 homolog)
- SLC4A4 (solute carrier family 4 member 4)
- CPT2 (carnitine palmitoyltransferase 2)
- ADH6 (alcohol dehydrogenase 6 (class V))
- TRADD (TNFRSF1A associated via death domain)
- MAP2K2 (mitogen-activated protein kinase kinase 2)
- RPL3L (ribosomal protein L3 like)
- ICOSLG (inducible T cell costimulator ligand)
- MZF1 (myeloid zinc finger 1)
- LOC399491
- TLN2 (talin 2)
- CCNT2 (cyclin T2)
- SLC30A1 (solute carrier family 30 member 1)
- NPR2 (natriuretic peptide receptor 2)
- TRAC (T cell receptor alpha constant)
- ITGA5 (integrin subunit alpha 5)
- FLNC (filamin C)
- DUS2 (dihydrouridine synthase 2)
- PACC1 (proton activated chloride channel 1)
- NF2 (NF2, moesin-ezrin-radixin like (MERLIN) tumor suppressor)
- CCN4 (cellular communication network factor 4)
- IL19 (interleukin 19)
- SVIL (supervillin)
- PLCD1 (phospholipase C delta 1)
- GPR107 (G protein-coupled receptor 107)
- FARP1 (FERM, ARH/RhoGEF and pleckstrin domain protein 1)
- ODF1 (outer dense fiber of sperm tails 1)
- ZNF767P (zinc finger family member 767, pseudogene)
- TDO2 (tryptophan 2,3-dioxygenase)
- HPS1 (HPS1 biogenesis of lysosomal organelles complex 3 subunit 1)
- MYO9B (myosin IXB)
- GAB2 (GRB2 associated binding protein 2)
- SBNO1 (strawberry notch homolog 1)

Down-regulated or lower (100):
A4GNT, ABHD18, ACSBG2, ALOX12P2, ALOX5AP, ALX1, ANKRD10, ANKRD40, APOBEC2, ARHGEF6, ATAD2B, BCL9, BRME1, CASP3, CCDC85C, CCS, CD5, CDK9, CEMIP2, CEP41, CHD2, CLCN2, CLDND1, CROCC, CRYAA,
CYP24A1, DAPP1, DEAF1, DECR2, DIP2A, DNAAF2, DNAH17, DYRK3, DYSF, EGFL7, EPM2AIP1, FCHSD2, FHL3, GJB1, GREB1L, HHLA1, HIRIP3, HMGB3P1, HPSE, ID3, IRX4, JADE3, KCNC4, KNTC1, KPTN,
LOC100293440, LSM1, LZTS3, MAGI1, MAML3, MAS1, MRPL19, MT1HL1, MT4, MUL1, NACA4P, NDST2, NPR3, OR10J1, PAK1IP1, PCDHB3, PELP1, PFDN1, PLEKHA1, PON3, POP1, RAB3IL1, RAPGEFL1, RBL2, RCAN2,
SCUBE2, SLC25A28, SQOR, STUM, TARBP1, TBL1XR1, TCN1, TCP11, TM6SF2, TMBIM4, TMED1, TMEM51, TMEM53, TNFRSF21, TRAF6, TRPV5, TSHZ2, TTC13, TTF2, UCHL1, UPK1A, VIM, WDR18, ZDHHC18, ZNF652
